KCNG1 knockdown 96h HA1E
Homo sapiens, Enrichr library L1000 Kinase and GPCR Perturbations

Set type: genes differentially expressed after knockdown, knockout, mutation or overexpression of the named gene
Resource: https://clue.io/

Up-regulated or higher (300):
ABCC10, ABCD4, ACAP2, ADCK2, ADGRL1, ADORA1, ALDOC, ANKLE2, ANKS1B, APC2, APOE, AQR, ARNT, ASIP, ATF7, ATG4B, ATP6V0A1, B3GALT1, B3GALT4, BAIAP2L2, BBS9, BRAP, BRINP2, BRSK2, BRWD1,
BTN2A3P, C1orf50, C2CD3, CACNG2, CACNG5, CALCR, CBLB, CC2D1A, CCDC134, CCDC30, CCDC82, CCDC93, CCL13, CCS, CCT8, CCZ1, CD209, CDK2, CETN1, CHRNB3, CHRNB4, CLCC1, CMKLR1, CNOT2, CNOT4,
COPG2IT1, CSF2, CT62, CXCR6, CYB561, CYP2U1, CYTH4, DBT, DCLK2, DENND6B, DGCR2, DHX38, DHX57, DIAPH2-AS1, DLGAP1, DMC1, DNAH6, DNAH9, DOCK6, DRD3, DYNC2LI1, ECE1, EPS15L1, ESS2, FAM224A,
FARP2, FASLG, FBXW10B, FCGR1A, FLJ13224, FOLR2, GLP1R, GLP2R, GMEB2, GOLGB1, GP5, GP6, GPR135, GPR37L1, GPR45, GREB1, GRIN2B, GRIN2C, GRM6, H2AJ, H4C13, H4C2, H4C6, HCAR3, HDLBP,
HS2ST1, HS3ST3B1, HTR1E, ID2B, IDS, IFNA6, IFT54, IGH, IL13, IL22, IL3, IQCE, IQSEC3, ITGB3, ITPKA, ITPKC, ITPR2, KALRN, KCNA4, KCND3, KCNJ4, KHDC4, KIAA0408, KIDINS220, KIF17,
KLC2, KLF8, KLHDC10, KLHL20, KPLCE, KRT19P2, KRTAP1-3, KRTAP4-7, LCAT, LILRB5, LIN37, LINC01711, LOC100130741, LOC284244, LOC79999, LPAR2, LRP6, MAP1A, MAP3K9, MAPK11, MAPK4, MAPK8IP3, MAS1, MC1R, MC2R,
MCF2, MCM3AP, MED12, MILR1, MLL4, MPPED1, MS4A4A, MSH3, MT4, MYO5A, NABP1, NCKAP1, NOVA2, NOX3, NPFF, NPHP4, NPY2R, OCLM, OR12D2, OR1F2P, OR2H1, OR3A2, OR3A3, OR5I1, OR7C1,
OR7C2, OR7E24, OTULINL, PAK4, PCYT1A, PDE7B, PDPK1, PEX16, PFKFB2, PHKG2, PLA2G2F, PLA2R1, PLCB3, PMS2P4, POFUT2, POLH, POU4F2, PPP1R7, PRDM9, PRO2012, PRPF31, PTGER3, PTPN21, QSER1, RALGPS1,
RAP1GAP, RASAL2, RASGRF1, RBM48, RETSAT, RFX3, RGS6, RGSL1, RNF40, RNF8, ROM1, RPL7, RPS13, RPS15, RRH, RRP12, RUBCN, RUFY1, RXFP3, SAFB, SART3, SAXO6, SCAMP5, SCIN, SCRN3,
SEMA4F, SHANK2, SIK2, SLC12A3, SLC16A8, SLC25A42, SLC35E1, SLC4A5, SLC5A4, SLC68A1, SLC6A11, SLC6A16, SLC6A2, SLC7A10, SLC9A5, SLCO1A2, SMAD5-AS1, SMAD6, SMIM2, SPACA1, SPATA31F2P, SREK1IP1, SRGAP3, SRRT, STIP1,
STRN, SUGP1, SYN2, SYNJ1, TAOK3, TAS2R13, TAS2R14, TBC1D22A, TBX19, TCL6, TEDAR, TEX14, THPO, THRA, TLL2, TMEM53, TMEM8B, TOB2, TP53BP1, TRIM3, TRIM48, TRPA1, TRPM1, TUBA8, TUBGCP5,
UBC, UBE2I, UBR2, UBXN7, ULBP1, UNC93A, VPS13B, VSTM4, WDR33, WHRN, XIST, XRCC6, ZKSCAN5, ZNF112, ZNF235, ZNF274, ZNF304, ZNF324, ZNF343, ZNF385D, ZNF426, ZNF446, ZNF510, ZNF613, ZNF79

Down-regulated or lower (300):
PRR16, TMPRSS6, PRAMEF12, PIK3C3, FSTL3, CRYGC, ERCC6L, INPP5E, ITPK1, CCR10, STOML2, KAT8, NDST1, CYREN, METAP1, ASPHD1, PKNOX2, CGGBP1, TNPO2, KIF1C, CRYBG2, CNGB3, BACH1, PMF1, PDAP1,
LSM12, CNOT9, POLDIP2, INO80D, DENND4B, GNAS, SRRD, CALD1, RCN2, NEK7, TRPC3, PLK4, NENF, TNR, COQ6, NECTIN1, KCNQ4, EIF2S2, MCMBP, NRG2, WDR48, H2AX, ATP5F1A, DTX2, NOCT,
RBMS2, ATP8B2, URB1, GIPR, UROS, ZNF609, WIPI2, POM121, PIGC, ACTL6B, MEGF6, KDM8, SGCA, ADM2, USP48, MIIP, ASB7, ZNF639, GUCA1B, KANSL3, NGF, AUNIP, GRIK2, GLRX3, MIF,
MYC, MCRS1, PIK3R5, TPM1, MBNL1, FAM86C1P, CFAP70, SSH1, ABCB8, MRPL35, LARGE1, FKBP8, SLC29A2, TOP3B, EXOSC9, PITX3, RHEB, COLQ, FER1L4, LIMK1, PRAF2, ANAPC1, CAMKK2, DCLRE1A, CAV3,
TRAIP, SUMO4, TWNK, ZDHHC6, TSSK1B, DUSP26, PPP4R1, TXNRD3, EIF3F, NYX, SZRD1, MPST, INCENP, ZBTB5, PDCD2, USP14, IFIT5, SMAD4, SP100, RPS17, TIAL1, PODXL2, ANKRD40, SLC25A23, TCF3,
TXNDC9, XRCC3, VPS13A, BNIP3L, DDX28, ST8SIA2, NRG1, MTHFR, FAM120C, LOC100129250, HCFC1, NTAQ1, MYL12A, SCN5A, ABT1, RPL23AP53, H3-4, HMBS, CSRP1, ACHE, ZSWIM1, SCN8A, KCNK13, CDKN2A-AS1, PKD2L1,
BST1, MARCHF5, MADCAM1, CDK1, WDTC1, LOXL3, MGAT5, PDE1C, IL23A, CHRNA2, BMP3, BCKDK, ERCC8, CHRNA6, INTS15, SLC35A1, EMC1, RNF38, CACNB1, CDKN2A, HMGCS1, MTMR8, HMGB3P1, GEMIN4, METTL4,
RPS3A, POLL, RBMS3, SDHB, CAAP1, DSCC1, MRM1, PYGO1, PDLIM7, IFNB1, ZNF276, CLASP2, CSNK1G2, AFG3L2, USP21, LTF, GABRR2, BFSP1, SYDE1, MAST1, MYCNOS, TMCO1, BMX, GFRA3, TXNDC15,
BCKDHB, SNRPA1, HSPB2, SMNDC1, MLH1, CENPO, FGF23, ZNF839, PPP1R8, ABCF2, SIGLEC5, ZBTB14, MMP16, LMTK2, CEP192, RIF1, RBP3, PIGO, FGF6, ZNF747, GCNT4, C1orf159, NF2, ABCC8, MSL3,
STK11, E2F1, PPP1R3A, UCP3, TBK1, STMN1, GRM8, MED16, KLHL35, NPRL3, SPCS3, GPR27, CCDC85B, KIFC1, FOXC2, RPL15, CYB5A, SARDH, EDC3, KRT33B, INSRR, GPT, CZIB, C1QL1, C11orf68,
RCC1, NCAPH2, CAMK4, POLG, MVK, GJA8, DUS2, TRAP1, KBTBD2, MSN, NXT1, UBA3, ALDH4A1, SERPINA3, LAT2, CRYBA4, FDFT1, OBSCN, NPPB, PBRM1, PRR34, NLRP1, LDB3, HAP1, TTC38,
SLC7A8, CACNA1S, RHD, CCDC28B, ELP6, KSR1, VPS4B, PSPN, PSMG2, FSTL1, RARB, EXOSC2, FAM182B, SMYD5, KRT36, PXMP4, PRRG2, STK38, EMILIN2, AIMP2, RAD51B, POLR1E, ZNF35, COQ7, ART1
